Organism: Homo sapiens
Source: Harmonizome dataset Tahoe Therapeutics Tahoe 100M Perturbation Atlas
Set type: drug perturbation
Association: gene-drug perturbation associations by differential expression of gene following drug perturbation
Measurement: gene expression by RNA-seq

Increased expression (100):
LMO7, SLC12A2, AFF1, HSPA8, HSP90B1, RPS2, FAT1, TXNIP, EEF1A1, NEBL, NFAT5, MBNL2, GOLGA4, TGFBR3, ITGA2, PABPC1, HSP90AB1, NDRG1, RPS6, ERC2, EEF2, MYO1E, GFPT1, NPM1, EXT1,
DSG2, UNC13B, H1-0, GAREM1, WHRN, P4HA1, EIF1, RPL3, ANXA1, DSPP, VEGFA, UBC, FTH1, MARCHF3, RPS18, RPL7, RPLP0, PPP1R15A, RPS12, TPT1, CRIM1, TMF1, ERO1A, CEACAM5, KTN1,
LDHA, EXPH5, GOLGB1, RPL12, CRY1, PDZD8, FOSB, TPD52, DNAJC3, HNRNPA1, ATP2B1, BRD2, ERRFI1, LGR4, SLC38A2, PNRC1, B2M, TRAM1, EIF4G2, FBXO32, ARHGAP21, ARHGAP42, UBN2, P4HB, EIF4A2,
MACF1, PAPOLA, MLF1, BNIP3L, CANX, HIVEP2, JMY, TTC3, SPON1, EREG, ATXN1, RPS8, LGALS3, BTBD9, IFIT2, RPL26, SEL1L, CLIP2, EGFR, RPL15, ABHD2, CLCN3, RIGI, RORA, ATF3

Decreased expression (100):
NPSR1 VCL CEMIP NALF1 PTMA FLNB GPHN GRIN2B TMSB10 ANXA2 PRELID2 ACTN4 ALCAM FHIT AGAP1 AHNAK GPRC5A RNF43 TNS4 ITPR2 CD55 IMMP2L GMDS ITGA6 TRIO
CADPS GREB1L SLCO1B3 SLC35F3 ASPH RNF217 ONECUT3 MAML2 DENND1A CD46 EHBP1 RAD51B ARHGAP26 BCKDHB HNRNPA2B1 IER3 ACTG1 BCAT1 ROCK2 LAMA4 MSI2 APBB2 MGAT5 PALLD PSD3
KRT8 FUT8 PNISR SCD DLG1 PRSS3 F3 MYH9 RAB10 LPP GBE1 LSAMP SLC2A1 RIN2 MECOM ECT2 ARHGAP32 DIAPH3 SLC7A11 B4GALNT3 DLGAP1 ANKRD10 ATP8A1 SEMA4B SLCO1B3-SLCO1B7
PTPRK CCSER1 SMYD3 ATRX SERPINB1 CALB1 CTBP2 MBD5 MED13L HSPD1 DIAPH2 TBC1D22A TBC1D5 PGK1 ABR ETV6 PKM POU2F1 SERINC5 HSD17B12 EXOC4 GPR39 PKP2 GCC2 MDM2

Gene set: AZD-8055_LS 180
AZD-8055 perturbation in LS 180 cell line (Tahoe Therapeutics)
